Organism: Homo sapiens
Source: Enrichr library RummaGEO DrugPerturbations 2025
Set type: genes differentially expressed after treatment with a drug or compound
Resource: https://rummageo.com/

Up-regulated or higher (1452):
ZNF529, ZNF491, ADGRL3, FXYD6-FXYD2, ABCA9, HLA-E, TMEM178A, COL6A6, NLGN4X, HLA-DRA, SYNPO2, KCNJ14, FGL1, ZFR2, ZNF250, NDN, GARIN1B, GTF2IRD2B, CLCN4, GRIN2B, GFRA1, LRGUK, PCSK4, DDX60, DIPK1C,
TMEM47, TMEM245, PLXNB1, PPP1R3F, AMPD2, SCARB2, OLFML2A, CHST2, RBMS3, ZDHHC9, RNF39, B2M, PBLD, PNCK, HMCN1, MMUT, SLC12A2, ADA, PSPN, ADAM10, MMP12, TARS3, GBP1, ST6GALNAC5, COBL,
PIK3R1, C2orf15, FBXL16, NCDN, H1-2, SLC1A3, SRGAP2, COL5A3, DYNC1I1, RAB40B, GPNMB, H2BC21, PRKG1, CCDC127, ATP6AP1, DNAI4, LPAR4, MLXIP, VAV3, PRCP, ARSD, SEPTIN14, NKAIN4, ZNF608, PPM1L,
ATP2B3, CERT1, FANK1, GPRC5C, HELZ2, FCGR1A, LRRK2, FAM120C, TMEM248, MAF, PCDHA4, SLC35E2B, C1orf198, RSPH14, FOXO3, OBSCN, MAN2B2, TMT1A, MAP3K1, GSTM2, SH3BGRL, PCED1A, KCNS3, MGAM2, PCDHB15,
PDE3B, GNPTG, PARD3B, MERTK, ACTL9, SLC16A2, ADAMTS7, BPIFB1, PCDHB12, ATP8A1, CASD1, HLA-DRB3, RELN, TAPBPL, CYP39A1, STAT5A, PPAN-P2RY11, TRIM22, C3, ZBTB47, ZNF629, THRSP, MYLK, PEAK1, METRN,
NRXN2, IGSF9B, ITPKB, BTBD17, TUBA1A, ANTXR1, SNAI2, FAM227B, IGSF22, ORMDL3, KRABD5, PEX2, USP2, TSGA10, MXD4, LILRB5, SESN3, CHPF, YPEL3, COL1A1, KCTD12, CD7, PRR16, CROT, FRAS1,
ZNF665, C1RL, LTF, BCHE, CUL7, CCDC40, SAMD9L, ABCC6, CYP1B1, NUAK1, USP30, RHOB, CLU, RNF150, CBLN2, WBP1L, TOB1, XG, TMOD1, PDE1A, CDHR3, KCNJ8, FHDC1, SLC43A2, MYLIP,
KRTAP13-2, COL22A1, BMF, C6orf89, PLPPR2, GPC4, GARNL3, TNIK, TBC1D32, H6PD, GSTK1, KBTBD7, CCDC126, FKBP7, HMGCLL1, PHF24, PIK3R3, CADM1, HLA-DRB1, AZGP1, ABCA2, RABGAP1L, FGD4, ZNF547, SLC25A42,
SYNJ2BP, CBFA2T2, CNTN2, DISP3, CORO1B, FAM117A, SPMIP1, ZNF503, PTP4A3, MYD88, EIF4A2, NPRL3, DNAJC4, ZNF91, KATNAL2, TPCN1, GULP1, NAP1L2, ZNF804B, SEMA4A, ZBTB26, GPR162, WDR81, ALAD, LRP1B,
PLP1, H2AC4, BST2, CHL1, LGALSL, TMEM170B, ZFP2, TMEM100, SLC5A7, NRG1, GNAI1, FMO4, GCA, TMOD2, GNS, EFNA1, B3GNT9, ARB2A, RNF130, FAT3, KIAA1614, KLHL24, FBLN1, PCDH12, ZBED8L,
ORAI3, AHR, ABCB6, RTN4RL1, SYNPO, MGAT4A, MAN2B1, CAVIN2, CFAP53, PIGZ, ENPP4, ZNF580, DPY19L2, MCTP2, SORBS1, CNTNAP1, KSR2, LGR5, SAMD12, TRIM74, CACNA1C, ANGPTL7, KRT75, ZBTB4, SLC30A6,
SOX4, LRIG1, H2BC5, ZNF124, TBC1D23, CDH8, TXLNB, HSD17B4, PCDHGA10, MARCOL, SLC35F1, ROPN1B, QSOX1, SERPINB3, TMTC1, C1QTNF6, F8, RFTN2, TSPEAR, APLF, SLC28A3, SLC46A1, GRID2, ADGRL2, ANKRD24,
KCNU1, GPR179, NKX3-2, PCDH7, TFAP2B, PLCE1, LIX1, HOGA1, MITF, IQSEC3, ENTREP2, FATE1, DGCR2, ZBBX, TOM1L2, FMOD, GALNT3, CCL2, FAXC, PCDHGB2, RHOJ, RRAGB, ASAH1, DLX3, AKAP6,
PLEKHA6, FSTL1, TSPAN9, AVPR2, SMIM10L2B, PCDHB2, LDAF1, RASL11A, GRIK5, TRDN, CALCOCO1, INSC, LHFPL6, ZNF763, STRC, TCEANC, GPX3, GPR155, PLA2G4C, IGSF11, PARP9, MEGF9, DPP7, TSHZ2, ZNF385D,
MLLT6, IDO1, MUC20, ZNF429, GAS2L2, GALNT15, HLF, ENTPD7, NPTXR, ENPEP, RASGRP3, TCAF2, ZNF35, SPRY1, SLC9A9, BLCAP, DGLUCY, HLA-DRB5, AADACL4, TYRP1, CCDC160, SDR42E1, SP8, PDGFD, VNN2,
FLRT3, OSR1, ZNF233, DISP2, CPXM2, MINDY1, TSPAN15, CXCL16, ATG14, PLXNB3, SPINK6, SERINC5, STARD13, ARID5B, STING1, PI3, NR2F1, APPL2, JCAD, SIPA1L2, GPR37, MUC16, ADRA2A, PTPRG, LRRC8B,
PRUNE2, ABCA8, ARMH4, EDIL3, DHRS3, SCNN1A, ASPA, AIMP1, GJC2, KLF9, CACNA2D2, GJA1, BOC, LAPTM4A, DNAI1, FMO5, SLC38A1, PLA2G1B, ZNF880, PRELP, CD200R1, DAB2, SELENBP1, TCF25, MAP3K4,
LUM, GPC3, SLIT2, PLCD4, ABHD2, SDK1, TMEM59, PBXIP1, TMEM150A, KRT4, FAM13B, MGAM, MPP2, P2RX7, SIPA1L1, CAPN3, ENPP5, FRZB, PCDHA3, NEO1, PCDHA9, NFATC4, RPGRIP1L, FABP7, ZFYVE1,
CYP4Z1, ARFGEF3, BCL9, TSPYL2, ERAP1, OPTN, NT5C1B-RDH14, SLC23A1, C22orf15, IL6, HYDIN, GDAP1, RGL2, IDUA, ARHGAP28, THSD7A, FBN2, RIC1, SC5D, ZNF563, ACSM3, KRT32, BRINP3, ZNF606, TLL2,
PCYOX1L, SHISA3, ZNF324, TXNDC16, ADCY9, CHI3L2, CYP4F12, GAA, GRM3, SCGB1D1, AMIGO1, CTIF, MCC, RUFY4, ZNF793, MTUS1, PCDHB11, GABRA3, EFEMP2, AP5M1, RXRG, KCNJ13, LYNX1, HLA-DPA1, PLXDC1,
FAM229B, KIT, ALCAM, ACP5, NECAP2, ARHGEF17, MFSD1, TLR5, GKN1, SERPING1, TENM4, SLC6A16, PIGU, ATOH8, PAX2, FOXF1, STXBP6, PLXDC2, KAT2B, SH3RF2, TNFSF13, PRKD2, CRMP1, HNRNPC, CASP1,
GGT5, KCND3, ADAMTS5, TMEM123, ATP2C1, MRTFB, CTSF, ZNF776, METAP1, PLEKHA7, MTURN, GPR137B, TM9SF2, F2RL2, TSPAN11, TPRG1L, TLR1, SYP, ALDH3B1, SPATA20, NPY4R2, LHX9, SYT14, ZFYVE26, HTR1B,
SLCO1C1, CRYAB, COL8A1, NTRK2, HERC6, SELENOM, RALGDS, STAT1, SUMF1, DLX5, PGAP1, TECTA, NEUROG2, RSPO2, TENM3, MGST2, RECK, RSPH1, TAGLN, IFITM2, SERPINB4, NTMT2, SNTG1, STYXL2, IMPG2,
PCDHB10, CTSO, GLMP, ZNF493, SLC15A3, DLX4, SVIL, CHST15, PAX9, REL, CEACAM1, CSMD3, PDE5A, ZNF652, POPDC1, ATP13A5, TEX2, CORIN, ZNF10, VANGL2, SNCAIP, ZC3H10, ZSWIM8, DOK6, ZNF404,
EN1, KCNE4, DENND2B, SURF1, ZFHX4, P3H2, DNASE1, GLT8D2, ERMAP, FOXD3, PCMTD1, KIAA0825, TRPC4, SAMD5, ADAMTS10, CFI, WDR5B, ABCA6, TNNT2, MPPE1, PPIC, ACOXL, ACSL5, ELMOD2, PCDHB16,
SYBU, AQP4, ZNF219, ADAMTS1, RARB, ABI3BP, GDF5, HAS2, IRF6, CILK1, NEUROD2, TGFB3, FHIP1A, EXOC3, BBS1, MPG, FOXD4L1, BAHCC1, TLR3, PROS1, GIMAP2, SUSD4, TSPAN3, TRAFD1, ALDH3A1,
DENND6B, KY, LPAR1, DUSP8, SLC2A4, WDR91, TMEM167A, DNAAF8, NLGN3, AQP9, LRCOL1, ZNF175, OVCH1, SAP30L, ZCCHC14, ADCY6, ACY3, SNX1, GOLGA8R, CSRNP3, ZNF862, HHAT, SECTM1, IGFBP3, MSLN,
GPC5, UBA7, MAGI2, HSPA12A, TMEM38A, SPOCK3, CDK18, FAM53A, TRO, EFNA4, CPT1A, PCSK2, ARHGAP24, H2BC18, TSLIG2, PRAF2, ZNF610, C1orf185, PRXL2C, ADHFE1, PM20D1, PGM2L1, RAB30, ERBB4, VPS9D1,
NBPF6, FZD9, MECOM, DYNC2I1, TENM2, TRPV1, ZNF556, MYO1F, STON1, TP63, ARMC3, CTSH, PDZRN4, FAAH2, BACE1, TSPYL4, LTK, ENTPD2, ZFHX2, ATP1B2, CADPS2, CCN3, NOXO1, HLX, PNKD,
TP53INP1, DTNA, GSDMC, TMEM229B, UBTD1, SPTLC3, CD302, ADAMTS13, JAK3, ADAT1, PLPP7, ADAMTS15, SLC4A8, H4C15, PMP2, TM2D3, GAS2, KRT19, CFAP47, SORT1, CDH10, COL11A2, GUCY1A1, DNAH7, C1orf54,
CXCL14, DSEL, PRIMA1, CD34, PPARGC1A, NOTCH2, SMARCD3, STIMATE, MIB2, SULF1, ZMAT3, ZSCAN18, BTBD16, RAB7B, RGS8, SHFL, NLRC4, ANKFY1, SLC2A9, CD74, TMEM8B, CCDC80, PLXNB2, C4B, SLFN12,
POU3F3, CFH, MAGED2, HLA-C, ADAM22, MAN1A2, TOX, KLLN, CHN1, FAM47E-STBD1, BFSP1, TMEM117, DKK2, LAMB4, EMC10, CTXND2, SCN4B, MLYCD, NFATC2, CLPS, BACH2, CLN5, KCNMB3, EEF1AKMT3, EXD2,
MYRIP, MAPK10, HLA-DQA1, FIBIN, MGAT4C, TNFRSF14, CEBPD, MMP15, MUL1, COL25A1, SYT12, C3orf62, DMKN, C1QTNF4, ZNF436, MYBPC2, PBX1, DAGLA, ZNF84, SLC22A17, SCD5, MAGEA11, MYL9, GRM5, PLEKHG4B,
ING4, FZD4, FAM167B, FBXW8, PCDH20, ADD3, VGLL4, MANBA, TRMT9B, PPM1H, NETO1, IFI44L, VWA5B2, C1S, PCDH9, KAT14, TNFSF14, MSRB3, OGDHL, CTNS, ACYP2, PCDHA11, KLHL20, SLC13A3, SPTBN4,
PCDHGA1, EBF1, UBLCP1, CTNNA2, DRC9, HECW2, PIK3IP1, PCDH10, SEZ6L2, CELSR2, APOL1, SDF2, EEIG1, CPZ, PNRC1, SPOCK2, SERPINI2, DGKI, ODAD2, CMBL, MORC1, HS6ST2, SLIT3, SARM1, CCDC110,
ATP10D, SHC2, ADGRA2, MYOM1, BCAM, LMTK1, PCDH18, LGALS12, DDN, FIGN, CACFD1, ZNF320, RALYL, VCAM1, SOSTDC1, CELF2, PRDM11, LSAMP, ASPN, SLC2A10, LRRN2, DYNLRB2, MMP24, PCDHB13, ZNF836,
ZNF366, GABRA2, IVD, C16orf96, NDST4, KRT5, USH1G, PCDHGA7, LRRC4C, FAM107A, SEPTIN12, PPP1R12B, ZNF440, CALHM5, SSBP2, ATP4B, BTG2, VAX2, AHRR, CDH9, SERPINF1, CCDC30, TSC2, SAMHD1, KCNC1,
REV3L, DEGS2, CACNA1H, WWOX, BMP1, THBS3, PRDM16, DNAJB2, SGCE, MYCBP2, PCDHGB1, SGK1, SOD2, FGF1, ACADSB, FAM110B, IL7, COG8, SEMA6C, CBLN3, MATN2, MIMS2, FAT4, IFITM3, ID2,
DRC3, M6PR, TRANK1, PTN, TMEM185A, PCDHB9, USP49, CP, H3C7, TSPAN7, PKIG, PDE4DIP, VPS39, ZNF223, PFKFB2, CYP21A2, YBX2, TPRG1, FYCO1, PCDHGC3, PCDH17, SSR4, CAPN14, C16orf89, RAB11FIP3,
ZNF528, H2BC12, RSAD2, COL5A1, OR11G2, GLCCI1, DNAJB5, ITM2C, FRMD6, IFNGR1, TGFBR3, SLC16A9, CDKL4, C1R, ZNF703, SMPDL3B, WNT2B, WIF1, PIGM, CDH19, GGTA1, GPM6B, TNFRSF10C, GBP4, ZG16B,
CD37, WDR93, EXPH5, PNLIPRP1, CCNP, ENOX1, CDH18, CFAP91, HPD, ALPK3, FAM234A, RNASET2, TECTB, ARHGEF10L, OGN, RAB26, ROBO2, TMEM178B, ARHGEF37, MED28, FAXDC2, PTPRZ1, SPTA1, IL34, PHACTR3,
GIMD1, PAMR1, VN1R1, CHRM1, PTPRK, KCNH1, NGFR, NEK11, TGFB2, GLIPR1, CX3CR1, EVC, AXIN2, PHF23, S100B, PKHD1, SEMA4C, TTYH2, WBP1, LARGE1, ARHGAP9, HS6ST3, CYP4X1, UNC79, CYP1A1,
GAS1, AK9, CRTAP, FAM120B, SYNGR1, IL6ST, PRKD1, SPARCL1, AKR1C3, IL11RA, FASN, ZFP14, ARSA, ZNF8, RSPO3, WASHC2C, AREG, ATP6V0E1, SACK1A, PTCHD4, SLC44A2, MYH14, PLEKHA4, NLRP6, IFIT2,
DIO2, ST6GALNAC3, DCN, PLCL1, STAT2, LRG1, ZKSCAN4, RTP4, EGLN3, CADM4, COL4A5, WDR88, CDC42EP5, PIPOX, TM7SF2, INSYN1, SLC35B4, GRAMD2B, PEX6, AFF1, GJA3, EPYC, LOXL1, VWDE, SFRP2,
ADGRL1, PCDHB3, LRFN5, CILP, SIRT3, SEMA3E, PTGFRN, ZC3H12B, SCN2A, GREM2, ATP6V1G3, CRISPLD1, TMBIM4, CRYBG3, LMO3, GDNF, GALNS, SMARCA2, AJUBA, KIF13A, POM121L2, UNC5C, GRIK3, PKDCC, MLIP,
TLL1, DNAI7, CCDC154, ZNF570, PTGIR, C4A, PHYHD1, MKX, MPZL2, ENDOV, RGN, H2BC4, SYT17, EPB41L4A, ADAMTS8, PCDHB7, MVP, SGCD, DUSP19, CLSTN3, LRRN1, FAM171A2, PLSCR4, BDH2, PROX2,
SCARF1, DCLK2, SLC7A8, NPDC1, MARVELD1, LTBP4, UBAC2, OR1Q1, EPHA5, CACNB2, PCDHA7, TBC1D17, TBKBP1, TMPRSS3, BBS12, SERPINI1, TMEM127, PDK3, FLT1, FGF5, PDE3A, CCR1, MAT1A, ITIH3, ZNF235,
RALGAPA2, IFITM1, PGAP3, SYT2, HLA-B, LDB2, KLHL41, IFT70A, FBXL4, BNC2, PDZK1IP1, SIX1, PCDHA12, TEK, MTARC2, PKDREJ, RANBP10, ALPK2, IRS4, TRIM9, ST8SIA1, ERGIC3, ZNF707, SLC35A1, BCL3,
COL28A1, RASSF9, HLA-DOA, SLC45A4, HOXB13, TP53, SLC38A4, AMBN, RFX4, B4GALNT4, NELL2, GPR137C, EFCAB14, SYNC, TECPR2, DEPTOR, ZNF536, CCDC188, ROM1, CERS4, PCDHB14, TPRA1, DMBT1, ZNFX1, LGR4,
TMEM260, SLC25A44, COLGALT2, CYBRD1, GPR137, CUBN, H2AC6, BDKRB2, ZNF517, TNS3, GLIS2, GASK1B, QRICH2, ADGRG6, ARSL, CADM2, GAS7, PRAM1, VCAN, ABAT, CD33, MEGF8, LZTS3, RIPK4, H2AC11,
DAPK1, C14orf132, MSL1, MEGF10, FMO1, KRT23, ACD, ALDH6A1, PROM1, RFPL2, SCAMP5, SHISA4, CCDC146, ABCA5, DCT, SPACA7, HOMEZ, CMTM5, ANGPT1, ZNF737, HLA-F, NTF4, CPE, RUNDC3A, GALNT5,
MTCL1, ZNF677, EXOC1, BCAS3, DUSP22, CNTN1, CYP2U1, CCDC121, RETREG2, OLFML1, PCOLCE, HLA-DMA, BCL6, MOB3B, ALG12, RIMBP2, SMAD1, PIK3C2B, ZEB2, PTGS1, NUTM2E, TMEM64, CXADR, SRCIN1, SELENOP,
PCDHA2, MOXD1, RNF175, ABCC1, TMCC2, THAP2, OSMR, PID1, CTTNBP2, KIAA0513, TMEM130, GDF11, ADAM21, SEMA3D, IGIP, RTL5, PLAAT4, PCYOX1, PARP14, PCSK6, BCO1, TFDP2, NTPCR, ZBTB1, DNAAF11,
PRRT1, ANK3, C8orf34, IP6K2, COL3A1, MGP, ZNF75D, FAM13C, MAGEH1, BBS10, BSCL2, AKR1B10, GBP2, BBOF1, EFNB3, EPB41L3, KCP, SLC46A3, MAEL, RMDN2, CYSLTR1, ATOSA, CHRNB2, ALDH1A2, SYNGR2,
CRYL1, RERG, FKBP10, FZD7, ATP7B, SMPD1, SCN1A, GLB1L2, TTLL7, BBOX1, TFAP2A, CASZ1, ASB2, PPFIBP2, ILDR2, POSTN, PLPP3, HEG1, CARD6, NPAS3, PCNX4, AGXT, CD99L2, GATA4, PZP,
ACAD10, GPR88, KCNB1, TMEM120A, NTNG2, NCALD, RAB11FIP4, SERTM2, TMEM253, ZFTRAF1, PCDHB4, ADAM12, VGLL3, TLE2, RYR2, FAM171B, CYP27A1, EFEMP1, NEK9, RANBP3L, PCSK5, SHC3, TNS2, ZNF225, PLEKHH1,
SLITRK5, CHST4, TRPM3, SIAE, DOCK10, MAN2A2, SUSD6, SVEP1, DDIT4L, TSPAN8, H2BC15, GRN, HPGD, KCNN3, ACKR2, NHLRC4, STAT3, PARM1, MMP11, SPATA7, DKKL1, TLN2, ATG2A, CFAP57, IL22RA2,
TNN, TRAPPC6A, HGSNAT, PABIR1, NKD1, BMP5, SAMD15, KREMEN1, CDON, GHR, COL18A1, MS4A8, PACS2, RHOBTB1, TTLL6, PARP10, HSPB8, APH1A, GALNT18, PDGFRL, FNIP2, TAS1R1, ST6GALNAC6, FTMT, CFB,
ENPP2, METTL25

Down-regulated or lower (1712):
SUCLG1 COLEC11 C5orf34 CDK2 CTPS1 MCTS1 OPRD1 FAM114A1 SFR1 ANKRD30B RAD51C TAFA5 IGHMBP2 HSP90B1 CORO2B ALAS1 ITPR3 XBP1 CEP83 TAGLN2 ETS2 PREB NELFA MYDGF DEPDC1
FAM20C LYPD3 BMP6 ELOVL6 TUBG2 GLI1 PAM16 DUSP12 RUMY1 NFKB1 STK32C AIMP2 RASA2 ZNF724 SNRPA1 CLMP TPD52 ZW10 PDCD2L CACYBP ITGB3 PLCXD1 PIMREG PLD6 COPS6
MAPKAPK3 VEPH1 EIF2B3 TATDN3 TMEM158 SMC6 PDE6A MALSU1 EFL1 PLAUR ATP13A2 DPM1 SORCS2 CNTNAP3B HES2 PAQR3 ITGA6 MRPL42 THOC7 MEIOSIN MYO9B UHRF2 CSE1L KCMF1 C3AR1
CSRNP1 MLKL ECH1 SERPINE2 ZCCHC4 NCAPH2 AMACR GRPEL2 CHCHD4 TRNP1 GSTO1 LPIN2 GANAB PELO AK6 CMTM7 PXYLP1 KIF23 YBX3 NHERF2 DENND5A ATG12 MSX1 AGPAT5 HIRIP3
MLPH STT3A CEP55 EYA4 RNF126 FURIN DEK WIPF1 PEA15 PYGB DDX52 NUDT15 SPRYD7 SH3KBP1 ACOT9 UTP11 TMCC3 B3GNT5 METTL27 RGS10 COPS4 PLIN2 FOXL1 PHLDA3 CLDND1
DEDD MELK ATP1A4 ACTR1B SLC19A2 NT5E VASP ASPM PDIA6 TRIOBP ISG20 RAD23A THOC2 FBXO22 RPGR TRIB1 FIP1L1 NHS AK1 PDHX TMEM170A CDC25C PCGF6 MCM8 RPS6KA3
DPH6 DNAJC6 ZIC5 KTN1 PLEKHG2 TFPI RHNO1 LRP12 WBP2 SLC4A1AP NWD1 MTMR6 MRGPRX4 PRNP ARHGAP18 STX1A CCNA2 CHAC1 SPRY4 TNFRSF12A LAMA4 ALKBH8 ADIPOR2 USP15 FBXO30
ADGRF4 USP12 JARID2 PMEPA1 PDE8A CEP57L1 TRIM14 FAM177A1 EFTUD2 DUSP5 ACBD5 TRNAU1AP POLR1F ELOC ACSL3 C3orf70 COL4A2 DOCK4 KCNN4 BUD23 TRIM51 B3GAT1 HEBP2 TXN2 ANXA11
ASPH COL4A1 IARS1 MKI67 TMEM92 GTF2E2 METTL5 GALNT14 HR WNK4 SPIN4 NUDCD1 GTPBP4 PDGFA TFAP2C PRMT3 PLAU CCDC18 RUMY3 GFPT2 CEMIP2 RPN1 SRRM3 TCF7 TBL1X
FBXO7 ALDH1A3 TROAP SSH1 MEST DOT1L AK2 KLHL2 MRPS6 IQGAP3 SDHB NSUN2 APOO DUS4L STK35 UBE2S DOK7 SIRPB2 FDFT1 GRAP2 NSMAF FKBP3 CD44 SPAG1 CTSL
MNAT1 NUP58 NEK4 PSMG3 SCD FAM169A NAA50 CKAP4 UCHL5 LYZ RUNX3 NDUFAF1 CARD19 PDLIM1 FGFRL1 MMS22L LPCAT2 USP37 DBNDD2 ARFRP1 PPY SENP3 SFPQ SLC35G2 ART3
H2AZ1 TARS1 YARS1 SNRPB2 TRAP1 HOXC6 NCOR2 PSMB7 OAF RHOF NRXN1 GUSB AEN LMNA IMMP1L LHFPL2 PCDHB16 S100A10 SREBF1 MCL1 RPN2 JRKL NEMP1 PNLIPRP3 TRIM11
FRMD8 SFT2D1 COX11 TRIM7 MLH1 ASH2L BICD1 PTGER3 BIVM IL1RAPL1 ASAP2 FRMD3 GCN1 MTRR GAR1 MRPL46 SH3TC2 ENAH CDKN2D FBXO27 REEP4 KNL1 PPP1R18 BABAM2 RFPL4B
MPP3 TEX30 AGMO PITPNC1 HMMR NIPAL3 IL31RA GPKOW CHPT1 RIPOR2 CPSF2 ZFP42 TMSB10 SEPTIN10 FARSB ELF4 CDYL2 PTS UACA FUOM FTSJ1 PKN3 KCNQ3 TPX2 SLC3A2
RAI1 PPP1R35 CFAP20DC MYL12B MCEMP1 BIN3 F2RL1 CCDC152 SLK DDX59 DNAJC9 DOCK2 KRR1 MYO19 UBASH3B HIF1A NEMF GTF2A1 MAPK9 RNF19B LY6K GTPBP3 UTP4 PGK1 CENPL
PGF SLC20A1 PATL1 SHROOM2 LRRFIP2 GFOD1 SLAMF9 TLR6 RTEL1 RAD21 SHCBP1 ANO6 SLC1A5 PCLAF TIMM17A TAF2 CMAS PTTG1 PPP1R26 WDR74 TIMM17B MRGBP RAP2B WDR18 DNM1L
ALG10B SRGAP1 CENPA RNGTT ZNF385A TOMM34 FMNL2 CYB5R2 TDP2 KIFC3 SMG9 ATP9A SIAH2 NCKAP1 RASA3 GSPT1 TOR4A ORAI1 GOLGA8F PGM2 MON1A STARD4 LPXN CDT1 INPP5F
ZNF274 LMAN1 ZNF598 SMARCB1 TTC27 RAP1GAP2 NQO2 NUP88 S100A11 TEAD4 VBP1 MYO1E CFL2 FMNL1 WDR54 TMPRSS15 ACTN4 BCL7B NTAQ1 PHLDA2 LHX1 PRC1 TIAL1 ZNF335 CD68
ETV5 GABPB1 PSME3IP1 ZNF217 MELTF CKAP2L DIAPH3 XAGE1A HGS LDLRAP1 PTPRU KPNA1 SLC16A3 TMEM135 CARD10 LOC102724023 AEBP1 AARS1 RAD54B OTUD6B POLA1 SEMA3F CENPW LRATD2 LGALS1
SMC1A CDKN1C ST3GAL4 RP9 IAH1 CEP170 DNMBP DYNLT3 THEMIS2 CSPG4 UBA5 LETM2 NUP205 ULBP2 STT3B RAMP1 PIM3 RUMY4 NDC80 ANO4 C9orf40 CSF1R TINAGL1 COPG1 BMP8B
ZNF365 SEC61G PFDN2 NTMT1 ZNG1A PTGES SUGT1 PBK CARS1 PLEKHA5 BCAN SH3RF1 TPP2 GALNT2 DDX39A RHEBL1 KCNC4 GDI1 ITGA5 HAPLN1 BCAR3 FAM131B SEMA7A ACOX2 DGKD
TUBA1C PBDC1 CDC42EP4 CHD1 SYSRN CCDC59 GGCT MAGEA4 XPO1 LIF XPOT POLR3B AIDA BUD13 HOMER3 CD22 MCU ZNF714 MRPL48 OSBPL10 MYOZ2 MBOAT1 LSM11 MIMS1 MED8
AP1S1 PDLIM4 GATAD2B CLPP ERC2 DHPS AGFG1 MYO7B SPSB1 MAPK8 INO80C KNSTRN TBCB HOXB8 ZFP91 DKC1 CCDC86 RCAN3 DNAJC2 MYOM3 DCUN1D5 SUN2 NT5C SNRPA ATP13A3
PPP1CA PPP3CC PIGS METTL4 FBXO48 ZBTB38 UBL4A CD96 PRIM1 GTF2A2 RAPH1 AIF1L PLEKHB1 GPN3 UBA6 WWP2 PDLIM3 PERP RAD51D DIMT1 CHEK1 MPHOSPH9 SOCS6 ECE1 CISD2
PSIP1 IBTK AOX1 TMEM184A LRIF1 CCDC9 OAZ1 AURKA FLVCR1 MAP4 VIM PRELID3B ITGA3 CALHM3 PCMT1 AFAP1L1 CSNK1E PSMD14 FAR1 OSBPL3 GK SMIM29 NOTCH2NLB ZC3H15 CASC3
RFC3 MSANTD3 FUT8 EZH2 TXNRD1 SLC25A15 ID1 EFNB2 CCNB1 AMIGO2 SMURF2 ZWILCH PCDHB11 PPM1A EEF1A2 ENO1 NSD2 NRDC EXOSC9 CSNK2A2 PCIF1 PLXNA2 POPDC3 TRA2B HIPK2
AXL REXO2 AHCTF1 FMNL3 TMED9 BATF3 SLITRK4 SUZ12 NUMB SPRY2 AMOTL1 ADPRH CCSAP MDP1 LTV1 CENPO VRK1 ADSS2 SNAPC1 SBDS EPHA4 GBE1 SLC7A1 XRCC2 ADAM9
TLR4 FANCI ENTPD5 SNX25 SLC4A7 ITGA10 KYNU CEBPB KIF21B DNPEP ZNF639 TTK PFDN4 NAE1 ARSJ TSPAN14 ZCRB1 INTS12 MUSK HLTF DCPS SIRPB1 CAVIN3 GLIS3 DUSP4
TNFRSF8 SLMAP DNAAF6 DCAKD NDUFS1 LOC112694756 THOC5 ADGRL4 DOLPP1 SPTB MOSMO PMAIP1 YDJC CDC42EP3 BRCA2 CXXC1 KIF2C PLEKHB2 PNO1 HAT1 GJD3 AP3S1 UCHL3 MAGOHB CNIH4
RPUSD3 CIB1 LTBP3 CRY1 ARPC2 FXR2 EPS8 STK10 RPF1 CRADD PVR SCAF4 KIF20B TRDMT1 DTD1 BOP1 SOCS4 RNF181 TWF2 FABP5 MBNL1 DENND4B PHF19 DNAJC19 TTC5
IFFO2 TIMM44 SHMT2 FAF1 CNTNAP3 MRPL1 TAGLN3 CDPF1 DSG2 PCID2 DTWD1 TFPI2 TPM3 CPSF4 H2AZ2 DHRS11 TIAM1 TTL MRPL37 WNT3 DLST S100A13 KIF21A CDC45 C8orf88
TMEM38B ADCY7 LDLR RABGGTB PDSS1 FOXC2 SH2D1B MIER2 ATP8B3 SFRP1 HJURP CD55 TMX1 B3GALT5 POC1B RNF182 FOSL1 LAD1 EGFL7 AVPI1 SPRYD3 ZC3H14 FAR2 GPANK1 PLIN4
PRR11 ACSL4 MAPK6 ARRDC2 FPGS GMPS MYEOV PALS2 MCTP1 SNX9 SMOC1 SLC67A1 ARL13B COASY FAIM POLR3E GPSM2 FERMT1 TCEA3 AHCYL1 VPS25 NPAS1 SREBF2 HARS1 S100A6
EIF4H S100A2 UTP6 MCUR1 ECM1 PTPRJ RBM15 ANAPC10 ANP32B SERPINE1 EIF4EBP1 SLC25A32 IRF2BPL MAP2K7 KIFBP MRPL9 CMC2 ATXN2L A4GALT PDLIM7 PSMC2 SECISBP2 HMGA2 ATP11C SMC5
MRE11 HOXB9 ATP1B3 IPO9 LSM12 HROB GLS2 SNTB2 SPC25 TAC4 PIGA ATP6V0A4 CARMIL2 CORO2A NDUFV2 PDLIM5 NOAZFP PSMD12 GNAS SH3BGRL3 ZNG1E EPHB2 NUF2 PTBP3 GRAMD1B
PRPF38B PM20D2 VARS1 RAET1E CCT8 CT45A10 SNX5 CHD3 UBE3C SPATA31A1 RGS16 VCX3A KIF14 CCNH SACK1B DBF4 NIBAN2 SMAD7 HOMER2 NEDD9 PI4K2B SF3A3 DDIT4 SRGAP2C PLK1
PRKCD CD99 ADGRG1 LPAR3 NHSL1 TDRKH RRP1B MRPS35 INPP4B SCFD2 DUSP6 IQCJ-SCHIP1 MED14 GNL2 TCHP SPATS2L RFC4 PRSS33 PCED1B H3-3B SOCS2 PSMD6 CNTRL PRPF18 CUL4B
TBC1D8 CHMP2B MSR1 RTN4 SSBP1 NSUN5 GATA3 TMEM164 KIAA0586 FANCC SERINC2 ARHGAP12 CYCS ANKH MYH15 BRCA1 DLC1 DUSP14 AGPS DDHD2 CXCL8 MID1IP1 PFKFB3 SLC17A9 RIPOR1
SF3B1 TRMT6 SLC35F2 ILKAP UBE2M ITGB1 MYZAP PADI3 PET117 ENTR1 ZP4 CNKSR2 UBN1 IPPK SNX24 SPOCD1 TMUB1 EVA1C HAGH ABR STEAP1B SHROOM1 CCND1 ATP2A3 TANGO6
ENO2 CHST1 ARF6 KLHL5 CENPE CYP51A1 SLC35B1 ODF2 ATG4D GREB1L TUBGCP3 SH2B3 TIPIN DOCK5 MAP3K21 GRPEL1 SH2D2A CALB2 RRAD PHGDH CADPS VAT1L L1CAM GPT2 SALL1
CAPNS1 SCML1 HNRNPL CALHM2 COQ2 MYADM UNC13A B4GALT6 CDC25B FANCE POLD4 SSRP1 KIF5B ACTN1 HPCAL1 VTA1 MZT1 ITGB5 IFRD2 APLP2 UTP18 POLRMT KLC1 NEK2 NDE1
HOXB2 ARHGEF7 SPDL1 ACTR3 NEK7 ELMO1 STK17B RTTN PARP4 CDCP1 STIL SLX1A TMA16 VEGFC PIK3CB SIGIRR DBF4B ARHGAP36 MRPL24 ADORA2B SFXN1 CRLF3 CENPK CCT5 CATSPER1
ITPRID2 SNRPB TEX19 ZDHHC16 PDHB C6orf141 METTL1 POGLUT2 SASS6 BCL2 ELL2 ENTPD6 PRKAA1 PMF1-BGLAP IQGAP1 C18orf54 CDK2AP2 CAB39 ABHD17C LCE1D ZCCHC8 NOM1 SLC43A3 KALRN LACTB2
NGEF DMBX1 TSEN2 RFFL RAET1L UIMC1 HNRNPU RGS17 MCRS1 PLOD1 PSMB1 MTHFD1L MTFR1 SRD5A3 CTSZ LIN9 LDHA SENP1 MOCOS USP7 MIEN1 ST3GAL1 PSMD8 KIF3C SHC4
MUC5B KLC3 PTER AFAP1 VAPA E2F7 ZEB1 TMEM156 SH3RF3 GAPDH MLLT10 NEDD4L CLIC1 NUDCD2 SMAGP CEP128 GARS1 LARP1 MARS1 HRAS ITGAX CUTC NEMP2 HTRA3 KIF18A
USP1 HIVEP3 POLR3G DCBLD2 SLC45A3 SERPINA5 ZFPL1 CDCA4 MICALL1 ETNK1 IL15 SNX27 ZNF697 DLAT GABRA6 GPRC5D ARPC1B RIN3 GLRX3 LYAR SRP54 NSFL1C GART PDE9A MAD2L2
HIP1 ADAMTS16 IFNLR1 RPAP3 SLC9A7 GALE CPVL MED22 TADA2A SEC14L2 AKR1E2 NUP43 PAX5 ATF4 LYPLA1 RAP2C ATOX1 LYL1 IER3 EML2 FBXO5 PHF1 PLS1 GGH SNCB
KCNG1 HMBS DRC4 MAFG SMC4 KRT7 UBA2 ERO1A INSYN2B PGM1 CENPH CYP27B1 CENPU STPG1 DHX34 PSMG1 PFKFB4 ZBTB2 DAZAP1 EWSR1 GPD2 VAT1 CDC5L TMEM270 DLG5
PPP2CA MT2A LARP4 PRDM8 CCAR1 YRDC NOC2L LOXL2 TMEM53 DNMT1 IPO5 CLCF1 GPR153 MEMO1 INTS14 STK24 GSN SFXN4 FZD8 UBE3A POLR3F DNAJB12 SYTL5 CD3D PARP2
POC1A HNRNPA2B1 PIP5K1A LRAT CNTNAP3C DNAJC7 JADE1 DHDDS CDCA8 CDK16 ITGA1 PPP2R3C BAIAP2L1 SV2A LARP1B GRK2 LYRM1 SIRT1 RBM26 CIP2A MRPL38 RANGRF TBX10 GPRC5A TNNC1
TCF7L2 NQO1 SRGAP2 CETN3 ERI1 SP2 SERPINB6 IER2 SIRT6 NECTIN3 ERCC1 SLC39A14 GALNT15 SYNJ2 RELT PIGX DCK MYRF SLC14A1 MIA PHC2 DDA1 WDR76 SRPX ACLY
ROBO4 RSRC2 CIDEC FUT9 PITPNM2 IL13RA2 AUNIP DYNC1LI1 LONRF3 GSDME LIN54 CMTM6 PFKP MCUB AMMECR1 MAP3K14 UAP1 MANSC1 P4HB SNRNP48 GFI1 CCDC50 TENT4A RRM2 KLF6
PROC KIF1A NUP54 ZNF85 ANXA10 MAP4K4 DVL1 LAMB3 TP53I13 MAFF EIF2S2 RAB34 TRIML2 PSMC3IP FAM3C AKT3 U2SURP PAPSS2 EIF2S1 TAF1A MIS18A MRPL47 GALNT6 CHTOP TRMT2B
BZW1 CENPS-CORT TFAP4 CHORDC1 TRIM58 INHBA NR4A1 CALM1 KCNMA1 COA1 GPR63 MED30 PLOD3 DDX56 ETFA ENOPH1 DOCK6 PYCR2 PHKA1 MLLT11 TOP2A SATB2 FOCAD PHF10 ARHGAP10
ACYP1 CRYBG1 UCN2 GSTZ1 RMC1 BTG3 RRP9 COL13A1 PSMA1 ABCE1 WWP1 NRAS DCSTAMP TAMM41 GATA5 HIP1R VKORC1 SYNCRIP HRNR NOCT TGFB1I1 PLP2 CEP152 ANPEP ETFB
TRABD2A DDX10 KIF5C MED12 KPNB1 TMEM39B SHB HAUS6 UPP1 TACC1 DCP1A SMURF1 PTPN22 RAP1GDS1 PCBP4 PRPF40B GABRG3 GTF2F2 HOXC4 BIRC2 FXYD5 ZNG1C IGF2BP3 KIAA0040 MRPL39
EIF6 PKN1 MDFIC ADGRG5 USF2 CCP110 UBQLN1 IGSF3 CDHR1 MMP3 ACOT7 BOLA2-SMG1P6 STK26 HDDC3 HAO1 CUL2 IFNGR2 MYOF PITRM1 NUP50 AKAP12 KIAA1549L GPATCH8 RFC2 ARHGAP11A
KCTD9 HASPIN METAP1 ATP10A WWTR1 RAB31 FABP4 YIF1B MOSPD2 GADD45B PPARG TMEM209 MTA2 MLXIPL NDUFB9 GEMIN2 TOX2 EED CCNYL1 FOXA2 EML5 ROCK2 SMC3 RBMX JDP2
FIBCD1 EMP1 LRP8 GPAT3 GCH1 COL4A6 CT45A7 NRIP3 TRHDE GOLGA7B PRMT1 IMPA1 VPS51 TBXAS1 ANKRD18B FST PTK2 RBL1 MSN LPL FOXD2 HMGA1 ORC3 NCAPG PUM3
COG4 ARTN PLA2G7 SGO1 TM4SF19 CRIP2 DHRS2 HNRNPDL DPEP2 PSMB6 NELFCD FAM216A CITED4 H1-0 KLF10 SEPTIN9 KMT5A ECT2 EMP2 ERRFI1 PSMC5 MTAP STK39 SNCG MPRIP
SEPTIN11 PSMA4 SCLT1 ZFP36L2 DDX19B TRPM4 GNB4 MAP3K5 LRRC40 PHLDA1 EZR SRI OR2T8 PDS5A UBALD2 RACGAP1 NRROS SHANK1 AJAP1 ANXA1 TSPAN13 PLPP2 TRPV2 SLTM SERPINA1
ERFE CHRFAM7A COTL1 SMIM13 ICOSLG CKS1B EXOSC2 FCRLA RGMB C6orf62 PALS1 TIMM50 CEP120 YWHAZ MRPS30 YJU2 DUS3L WDR36 GPR55 MMP2 KNTC1 TNFRSF10A IGF2BP2 RDH11 CREBL2
TSEN15 GLYCTK PSMC3 MFSD2B ANXA7 UQCRC1 NCAPH RELL1 MICU2 LRRC59 ATG3 LRRFIP1 SYNGAP1 CMPK1 MEAK7 F3 DMRT2 CAPN2 CNOT3 PLEK2 ARHGAP21 EPS15L1 LAPTM5 NPRL3 TBX3
FEZ2 BNIP1 PPFIBP1 RBM3 AIFM2 STYXL1 NDUFAF4 PGR NPAS2 PLEKHG5 PRKAG2 RNF5 EIF4E RUMY2 DCBLD1 GMEB1 RABGGTA FAM234B STK17A SYNGR3 TBC1D31 AARSD1 LRIG3 EEF1E1 EXOSC8
STAMBPL1 SKA1 ORC6 SPATA6 ASF1A ACAA2 EXO1 B3GNT7 KCNH8 TJAP1 RPS10-NUDT3 EPHA2 RUBCNL COX17 UBE2C SEC24A MCM7 DEPDC1B TMOD3 STPG4 CCNI DGKG MIX23 PEMT TAF9
MXRA7 MMADHC CEP72 ZNF331 CTHRC1 TRAF3IP2 CTU2 WDFY2 TGFA TFB1M SACK1G CLMN PLIN3 ANAPC7 RHEB CDC27 ZNF90 NCAPG2 CKAP5 MFAP2 EHBP1L1 DMTF1 BBS7 ZNF860 RAB35
L2HGDH TNFRSF21 TNNT1 PPP2R2A FARP1 TEX15 NAA25 PXDC1 DNAH9 CENPF PXDN RNASEH1 DESI2 CHST6 SOAT1 SAAL1 FCRLB DRC8 MRPL58 ATIC MTSS1 SLC7A5 CEP135 MECR SLCO4A1
MFSD2A POLK LCORL TMEM154 ARAF XYLB MRPL36 EEF1AKMT2 PTP4A2 IL4R CELF1 LONP1 LRCH1 BRIX1 TGFB1 EGR3 PTPN12 HNRNPR FRMD4A MPP4 CREM SMOX ETV4 ABHD11 HDGFL3
RANBP9 ASL MND1 SUPT20H SERPINB8 GOLGA4 DDAH2 LONRF1 PLXNA4 TMED5 B4GALT3 SHD

Set: GSE152699,GSE152723 0 V 1 VEMURAFENIB HUMAN
Study: GSE152699, GSE152723
